GPR133 knockdown 96h MCF7
Homo sapiens, Enrichr library L1000 Kinase and GPCR Perturbations

Set type: genes differentially expressed after knockdown, knockout, mutation or overexpression of the named gene
Resource: https://clue.io/

Up-regulated or higher (300):
AARSD1 ABHD18 ACKR5 ADAM15 ADAM3A ADGRG1 ALDOA ALOX15 ANKRD26 AP1B1 AP1S2 APIP ARFGAP1 ARHGAP24 ARHGEF1 ARHGEF16 ARSJ ATP6V0A2 AUNIP AVPR1A B3GALT5 BCL2L13 BCO1 BPNT1 C14orf93
C19orf73 CABP2 CACNA2D1 CADM1 CBLIF CCNP CDON CELF3 CENPC CEP135 CEP162 CEP295 CHRM4 CHRNA10 CHRNG CHST5 CKAP4 CLUL1 CNTN5 COLQ COX10 CRYBA1 CSN2 CTBP2 CTNS
CUL9 CYP4A11 CYP4F8 DBT DCAF15 DDIT4 DDN DHRS7 DHX32 DIAPH2 DISC1 DMC1 DMRT1 DNALI1 DNASE1L3 DPT DRC3 DRD2 DRICH1 DTX3 EDA EIF5A2 ELL EMX1 FAM204A
FAM224A FBXL15 FBXW11 FETUB FGD2 FGFR4 FHIP2B FHIT FKBPL FLJ20712 FMO3 FOXB1 FSCN2 GADD45GIP1 GAL3ST4 GALR2 GALR3 GAREM1 GART GCK GHRHR GLYAT GMEB2 GNGT1 GNRH1
GPR135 GPR137 GRM2 GTF3C5 GUCA1A H2BC12 HCG4B HCG9 HCRTR1 HESX1 HNRNPA3P1 HOXA5 HP1BP3 HPS5 HRH3 HTR1A HTR4 IFNA14 IFNA7 IKZF1 INCENP INE1 INHBC IRF9 KATNIP
KAZN KCNJ2 KDM8 KIF25 KIR3DL1 KNG1 KNL1 KRTAP1-3 KRTAP5-8 LAMTOR2 LAP3 LINC00837 LINC01587 LIPA LIPE LMF2 LOC100505870 LOC257152 LOC729164 LRFN3 LSS MAGEA8 MAML1 MAP2K7 MAP4K5
MAPK4 MAPKAPK5 MAU2 MCAT MCCC2 MCM3AP MED25 MFAP3 MIP MKLN1 MLLT10 MMP24 MOS MRPS10 MTM1 MYO3A NAA10 NAA35 NDUFAF5 NDUFAF7 NEBL NECAB2 NEU3 NEUROG3 NKRF
NMBR NOP56 NPM1 NR2F1 NUP88 ODR4 OR10H3 OR7E156P P2RX2 PAPPA2 PAX3 PCID2 PDC PDCD1LG2 PDE4DIP PFKFB2 PGP PHF3 PIK3R2 PIWIL1 PLIN1 PODNL1 PPA1 PPIAL4A PPME1
PPP5C PRDM14 PRDM9 PRKAA2 PRMT3 PSG3 PSG6 PTGER1 PTH RAB11FIP3 RARS2 RASSF7 RAX RFX3 RGS17 RIOK3 ROBO4 RORC RPL10 RPL36A RPL7 RPS2P45 RPS6KA6 RRP8 RUNX1
RXRB SCAI SCARB1 SCO2 SCRN3 SEMA7A SERBP1 SETDB1 SHB SHCBP1L SIGLEC7 SIRT3 SIRT7 SLC13A1 SLC22A13 SLC26A10P SLC27A3 SLC4A2 SLC50A1 SLC6A7 SMG9 SP4 SPICE1 SPP1 SPX
SREBF1 SRPX2 SUCLA2 SUGP1 SYCP1 SYNGR4 TAF7L TAS2R14 TAS2R3 TBC1D31 TCF20 TEX41 THAP4 THRB TIMM13 TLL1 TLR4 TMEM132A TMEM183A TMEM70 TMEM8B TNFRSF13B TNPO2 TRD TREML2
TRGV5 TRIM15 TRIM3 TRPV6 TSHB TSLIG3A TSR1 TUB TXK UBTF USP10 VAV3 VPS50 WDR62 WNT2B WNT6 XCL1 XRCC3 YME1L1 ZC3H11A ZFP36 ZFYVE9 ZNF277 ZNF507 ZNF710

Down-regulated or lower (300):
TYMS, SKIC8, HOMER2, NME7, FAM149B1, PPP4R3B, ADAP1, RESF1, AGAP2, ADRA2C, PPIP5K1, EEF1G, RAB27A, SLC25A36, PAN2, RPS15A, CALCOCO2, INS, UBE2A, ZNF552, GLRA3, CTIF, NUP85, NAALADL1, TMPO,
CBX5, H4C13, SGCD, ADGRE5, ZNF142, TIMM50, SFMBT1, OR1F2P, PSMD11, RPS24, KHDRBS1, ZZEF1, ARPIN, DNAJC16, PRDM16, FGF18, RNF2, RAB7A, KCND3, PSMB8, TUBA1C, ADCK2, TMEM43, GIT2, TRIP4,
EFCAB14, MTA2, KDELR2, PAK2, NCBP2, SORBS3, QKI, RPL32, RPS3, MFSD1, HK3, MAN1A2, ZNF484, AKAP6, NRG1, SERPINB2, PPIG, RGS11, TMED9, PPP2CB, TIMCC, GET1, VASH2, NOP14-AS1, SYNJ2BP,
DICER1, MC1R, ARMCX4, CADM4, ZNF551, PGPEP1, CABYR, CCKAR, NCOA4, SHANK2, PSME1, E2F3, AGO1, BCL7B, UTY, DFFB, RNF170, RCE1, RNF121, BAHD1, ASIC3, RPS27, H3-4, PIN1, SEPTIN8,
HNRNPDL, PIGC, MYNN, BFSP2, LBR, MRPL16, YKT6, PSMC1, COL18A1, ABHD6, EMC8, DNM1, ZPR1P1, MATN3, EIF2B5, ONECUT1, RIT2, HDGFL3, KDM3A, ZNF112, NECTIN1, GNAI2, APC2, ATRN, CCDC70,
REPIN1, NPAS3, EXOSC4, CSNK1A1, MPL, PGAP6, NLGN3, SLC33A1, NNT, PMS2P3, CFD, SLC5A5, SLC61A1, PCDHA9, MYL12B, PDE7B, SLITRK3, PGAM2, LCAT, KCNA2, PPP2CA, OXSR1, UBE2D1, SPACA1, RPL21,
CBL, USP4, EFNA2, PLPPR2, TUBA1B, POLD1, C2CD5, PWP1, FBXL5, ZNF304, ATF2, NECTIN3, CCL7, TONSL, SOX1, FAM66D, IGF1R, ZNF250, PURA, MAP3K9, RPL27, RTF1, SPG21, ITGB5, GPX4,
TEX13A, THEM6, MRPL19, NPFFR1, ZMYM2, WNT8B, GRIK4, HADHA, ILK, HTT, MAG, MADCAM1, STMN3, MKRN7P, CLIP2, TBR1, TMEM212, FGF23, SCN1A, TRIP12, NXF1, POLR1HASP, CNTNAP1, KRT37, AMFR,
TIA1, RPS10, SEMA5A, RFXANK, GPR17, KCNK15, ADAMTS8, DDB1, PPP2R5E, HES2, ITSN2, BBS10, GEMIN2, EBNA1BP2, GPR50, PPP6R1, ATP9B, GNA11, ADORA1, FRAT1, SMURF1, NUDT1, SCN5A, CLPB, TPT1,
CEBPE, TIGD6, ZFP37, NUDT7, TMEM50A, ATG13, TMEM248, ZNF586, CATR1, RFC4, ZBED5, COMMD9, DUSP3, NRG2, MCF2L-AS1, ZNF813, MED16, SMIM8, FOSL1, EMC3, CSNK1G1, RNF139, DPY19L1P1, KPNA4, SEMA6B,
CAMK4, ABLIM1, ONECUT2, CCIN, CHMP4A, AP1G1, VHL, CD36, PSMD2, DELEC1, TAS2R7, ZNF137P, FANCA, SLC37A1, SENP5, NF1, SEMA6D, TRIAP1, MCFD2, CIRBP, LYPLA1, MSX1, TPR, PARL, TICAM1,
BACE1, PPP1R2C, SLC35A3, SENP2, CLASP2, EIPR1, CMTM6, IFT22, APLP2, VCX2, ERAP1, LRRC75B, RDH8, MYH14, FLRT1, PSMC4, MKRN3, KIR2DS2, MTHFD1, ZNF318, KLHL23, LMTK1, TM4SF5, TTTY15, CD300C
